C3orf14
Homo sapiens, CM4AI KOLF21J CRISPRi Gene Perturbation Atlas, Harmonizome

Up-regulated genes (289):
ABCA9, ABCG8, ACE2, ACSM6, ADAM29, AGTRAP, ALDH3B1, ANKRD62, AOC1, APOA1, ARHGAP15, ARMC9, ASB10, ASB2, ASMT, ASPA, ASZ1, ATL3, ATOH8, ATP13A5, ATP2C1, B3GALT4, BICD1, BLNK, BRDT,
BRINP2, BTBD19, C19orf38, C1GALT1, C1orf146, C3orf80, C7orf78, C9, CA5A, CAB39, CALHM2, CBLIF, CCDC190, CCN3, CCNI2, CDH10, CDH15, CDH17, CEACAM5, CFAP418, CFHR3, CHADL, CIMIP2B, CIMIP4, CKM,
CLCNKA, CLCNKB, CLDN5, CNTN1, COIL, COL6A2, CPA5, CSAG3, CSNK2A2IP, CYP4B1, DBX2, DCLK1, DEFB131B, DHRS9, DLC1, DMBX1, DNAAF8, DNAJB7, DNASE1L3, DRC12, DRC7, DRICH1, DTNB, EBLN2, EDN2,
EDNRB, EIF4A3, EMSY, ETNPPL, EVPLL, EZHIP, FAM114A2, FAM161B, FAM209A, FAM221B, FBXO11, FCGR2A, FCRLB, FGF18, FGF6, FGF9, FMR1, FSCN2, FSCN3, GABRA6, GCM1, GCSAM, GDPD3, GH2, GLS,
GNAT3, GNRH1, GNRHR, GP1BA, GP1BB, GPR22, GUCY1A2, GYPB, H2AC6, H2BC12, HAND2, HIPK4, HNRNPK, HSPA4, HSPB7, IER5L, IFT70A, IGF2R, IL15RA, IL5RA, IMP4, INSM1, IQCM, ISM2, ITIH4,
JHY, KCNA2, KCNH1, KCNH4, KCNH7, KIF12, KIF2B, KLRC2, KNSTRN, KTI12, LAMA2, LAMB4, LCN15, LGSN, LINGO3, LPAR6, LRRC36, LRRC38, LRRC71, LRRK2, LSM4, LY6L, MADCAM1, MAEL, MAG,
MAGEB17, MAPK15, MAPK8IP2, MARCHF6, MBOAT4, MCTS2, MEOX2, MESP1, MIEF2, MISP, MKRN2, MOBP, MOSMO, MPIG6B, MPL, MT1A, MYLK2, MYMK, NAA16, NACA, NEFH, NINJ2, NIPSNAP3B, NMUR2, NOTCH2NLB,
NPAS4, NPFF, NRG3, NRK, NUDCD2, NUP54, OR1B1, OR2A1, OR2AG2, OR2AJ1, OTOP2, OVGP1, PABPC1L2A, PADI4, PAG1, PCDHAC2, PDE1B, PDE6B, PKDREJ, PLA2G2A, PLB1, PLCD4, PLEKHA3, PLK5, PNN,
PRKAG2, PROC, PRPH, PRR22, PRSS53, PSCA, PSME1, PTGDR2, RAB9A, RASSF10, RASSF2, RBBP8NL, RCSD1, REELD1, RGPD4, RGS8, RHOG, RIMS4, RNF224, RPL32, RSAD2, S100Z, SAXO4, SCAP, SCN7A,
SCRN2, SERINC3, SERPINA10, SERPINB8, SHISA8, SLAMF8, SLC11A2, SLC15A5, SLC16A3, SLC35G6, SNX19, SORL1, SOWAHA, SOX21, SPATA18, SPATA4, SPATA9, SPMAP1, SRL, STAR, STBD1, STX5, SYCP3, SYNJ2, SYT15,
TAS2R42, TDRD9, TECTA, TENM1, TERB1, TLE6, TLK1, TMEM215, TMPRSS12, TNFRSF6B, TNR, TPTE, TRMT10C, TSHR, TSNAXIP1, TTC9B, TUBA4B, TXLNA, UCP1, ULBP3, ULK3, UNC5CL, UQCRFS1, UROC1, USH1G,
VEGFD, VN1R1, VPREB3, WDR38, WDR90, YJEFN3, ZAP70, ZBTB39, ZC3H11B, ZNF174, ZNF205, ZNF222, ZNF69, ZNF750
